RPS3A
Homo sapiens, CM4AI KOLF21J CRISPRi Gene Perturbation Atlas, Harmonizome

Up-regulated genes (226):
ABCB6, ABHD5, ACD, ACP4, ACTMAP, ADAMTS8, AIF1, ALAS1, ALDOC, ALKBH8, ANKRD33B, ANKRD36B, APOBEC3D, AQP11, ARK2C, ARL2BP, ASB14, ASB6, ASB7, BAAT, BBS2, BDH1, BGLAP, BMP1, C10orf143,
C3orf18, C9orf43, CA5B, CACNB1, CANT1, CASKIN2, CCDC149, CCDC157, CCDC30, CDC20B, CEP41, CEP85, CFAP92, CFLAR, CHMP7, CHST7, CLCN1, CLHC1, CLIP1, COQ7, CRACR2A, CREG1, CRYBG2, CTSA, CYB5R2,
CYLD, CYP27A1, CYP2R1, DCLRE1B, DHRS4, DIPK2A, DIRAS1, DNAAF2, DNAAF5, DNAL4, DUS4L, DZIP1, ECHDC3, ECRG4, ECSIT, EFL1, EGFL8, EHD1, EIF3C, EML1, ERCC4, EXD2, FAAP20, FAM161A, FAM181B,
FAM78B, FLYWCH1, FOXK1, FRMD1, FRY, FSBP, FUT4, FZD5, GABRQ, GIPC3, GPR149, GSK3A, H2AC12, H2AC14, HECTD4, HGSNAT, HIBADH, HSD11B1L, HYPK, IFNAR1, IKZF1, IL17RB, ISY1, ITIH2, KCNIP4,
KIF18B, KIF21B, KLHDC9, LAMTOR3, LCP1, LGALS8, LMOD1, LNX1, LRRC9, LYPD3, MAPKBP1, MED7, MEGF6, MIF4GD, MINDY3, MOSPD3, MRNIP, MSMO1, MTO1, MUS81, MYRIP, NCKIPSD, NDEL1, NKAPD1, NLGN2,
NODAL, NPHP4, OGDHL, PACC1, PARD3, PCDHA4, PCDHB16, PDIA5, PHC1, PHF20L1, PIGW, PKP2, PLA2G15, PLEKHG3, PLPPR2, PNPLA2, PON2, POPDC3, PPARGC1A, PPP1R16B, PPP1R3F, PRKAA1, PROCR, PUS3, RABIF,
RBFA, RFXANK, RHOF, RIN2, RNPC3, RPRML, RTN4R, RUFY2, SACK1B, SELENOO, SEMA4C, SEMA4F, SEPTIN10, SGF29, SHKBP1, SIDT2, SLC22A4, SLC27A6, SLC30A3, SLC38A5, SLC43A2, SLC5A5, SLC60A2, SNCAIP, SOCS1,
SOCS6, SRCIN1, SRRM5, ST6GALNAC6, STOX1, STRIP1, SYCP2L, SYDE1, SZT2, TBC1D23, TEN1, TERT, TIGD6, TMEM185B, TMEM232, TMEM33, TMEM67, TMEM94, TPTE2, TRABD2A, TRIB3, TRIM11, TRIM9, TTC9, TTLL2,
TUBA1B, UBXN2A, UNC80, VPS33A, VWF, WDR5, WIPF1, WSCD2, YARS2, ZFAND4, ZNF133, ZNF200, ZNF25, ZNF268, ZNF30, ZNF41, ZNF510, ZNF528, ZNF563, ZNF585A, ZNF615, ZNF638, ZNF701, ZNF723, ZNF737,
ZSCAN9
